# Cell-essential genes in ES-2

Organism: Homo sapiens
Source: BioGRID ORCS
Library: Human CRISPR Library v.1.1 (CRISPRn, knockout, Cas9)
Format: Pool, negative selection
Genes scored: 17995
Analysis: BAGEL
Hit criterion: Score.1 (Bayes Factor) > 0.0
Study: Behan FM (2019), PMID 30971826

Genes with a Scaled Bayesian Factor (BF) greater than 0 were identified as fitness genes (hits) for this cell line in this CRISPR screen. The modified BAGEL analysis computed gene-level BFs by the sgRNAs by averaging them instead of summing them. A 5% FDR threshold was used.

Hits (1979):
EIF6, RPL6, EIF3F, TSR2, RPLP0, PRPF8, RRM1, LONP1, VPS28, MCM2, ATP6V0C, TRIAP1, WDR33, UBR4, PSMC3, PSMA1, INTS9, EIF2B5, RANGAP1, SNRPD2, CDC7, RPL27A, FARSB, ATP6V1A, PPP1R12A,
EIF3I, COPB1, TTC27, ACTR6, GNB1L, HEATR1, MED14, RRS1, DDX54, WDR77, CDS2, ALG2, CCT3, RPF2, VARS1, UBTF, UBL5, UBE2I, UBA52, POLR1F, TUBB, TUBA1C, TUBA1B, TOP2A, THOC2,
TBC1D3F, SRSF3, SRP54, SRP19, SNRPG, SNRPF, SNRPE, SNRPD3, SNRPD1, SNRPA1, SNRNP200, SMU1, SF3B5, SF3B4, SF3B3, SF3B6, SEC61A1, SEC13, SCD, SBDS, SARS1, RUVBL2, RTF2, RSL24D1, RPSA,
RPS8, RPS7, RPS4X, RPS3, RPS29, RPS28, RPS23, RPS21, RPS20, RPS19, RPS18, RPS15A, RPS15, RPS14, RPS12, RPS11, RPL8, RPL7A, RPL7, RPL5, RPL38, RPL37A, RPL36A, RPL36, RPL34,
RPL32, RPL31, RPL30, RPL3, RPL26, RPL23A, RPL23, RPL21, RPL19, RPL18A, RPL17, RPL15, RPL13A, RPL13, RPL12, RPL11, RPA3, RGPD6, RFC5, RCC1, RBX1, RBMX, RAN, RACGAP1, QARS1,
PUF60, PSMG4, PSMD12, PSMA7, PSMA6, PSMA3, PSMA2, PRPF38A, PRELID1, PPWD1, PPP2CA, PPAN, POLR3B, POLR2L, POLR2K, POLR2G, POLR2F, POLR2B, POLR2A, POLD1, PHF5A, PHB2, PHB1, PFDN6, PCNA,
PAK1IP1, ORC6, NVL, NUP160, NUBP1, NSF, NPIPA5, NOP58, NOP16, NIFK, SNU13, NCBP2, CIAO3, NAPG, NAA50, MRTO4, MED6, MDN1, MAK16, MAD2L1, LSM3, LRR1, LAS1L, KIF23, IMP3,
IARS1, HSPA9, HNRNPL, HMGCS1, H2BC7, HINFP, GTPBP4, GINS2, GGPS1, GAPDH, FAU, FAM86B1, ERH, EIF4E, EIF4A3, EIF3B, EIF3A, EIF1AX, EEF1A1, DYNLRB1, DTYMK, DTL, DHDDS, DBR1, DARS1,
CTDP1, CSE1L, CRNKL1, CPSF3, COPS5, COPB2, CHMP2A, CDK4, CDK1, CDC27, CCNA2, BIRC5, BCL2L2-PABPN1, BANF1, AURKB, ATP2A2, ARIH1, ARF4, AQR, ACTR10, ABCE1, YARS1, XAB2, WEE1, VPS25,
VCP, POLR3A, HSPE1, YRDC, PRC1, TCP1, NUTF2, KAT8, WDR43, EPRS1, ESPL1, RPLP2, SOD1, GUK1, CHEK1, MYC, NIP7, PSMB2, MED11, DAD1, MED20, NEDD8, NUP85, GTF2A2, GPN2,
CFAP300, XRCC6, PSMB3, EEF2, GINS1, PRELID3B, PSMD11, KIF18A, KIF11, WDR18, MAT2A, RACK1, DDX56, RRP7A, RPL10A, WDHD1, POP5, USP39, SF1, PNKP, PRAMEF6, CENPM, GMPPB, GINS4, RPS5,
NOP2, SACM1L, ANAPC10, SPC25, RPA1, PKMYT1, PCYT1A, GSPT1, PES1, LSM7, RRN3, CIAO2B, CPSF2, TICRR, NAT10, EIF5A, DKC1, COPZ1, TRNT1, RAD51, HAUS4, DCTN6, DDX18, CHCHD4, NCAPG,
BRIX1, CCT8, DHX37, SS18L2, SRSF1, LSM2, ERCC3, PCID2, UXT, GPN1, GTF2E2, UTP6, RPP25L, MARS1, SF3A3, ALG1L1P, RBBP4, U2AF1, SRSF2, PAFAH1B1, CDC16, TTC1, VMP1, PRPF19, MED4,
PFN1, NAPA, FDXR, TRMT112, METTL16, CHMP4B, SPCS3, CARS1, RPA2, NRDE2, CENPA, RIOK2, TIMM9, RPL24, RINT1, PRMT1, CCND1, NUF2, CENPK, PKM, TSLIG1, CDIPT, POLR2C, LYRM4, DDX49,
HSPA8, NARS1, ALDOA, ALG1, ISCU, BUB3, RPLP1, ATP6V0D1, RCL1, CDK7, CDC23, GOSR2, RPL36AL, COPS8, UTP15, KCMF1, NAA15, OGT, ABCB7, RBM14, CDC45, WDR75, ANAPC1, DDB1, CINP,
RPP38, CKAP5, RPS6, PPP4C, PMF1, TAF1C, DHFR, YJU2, WDR48, TBCB, CCNK, SNUPN, AFG2B, ATP6V1B2, TUBGCP4, MCM5, HAUS1, SUPT6H, SRBD1, RPL4, SRP68, SNW1, NCAPG2, TIMM10, INCENP,
GABPA, HUS1, AARS1, XRN2, FBXO5, CTU1, NUS1, RAD17, POP1, TONSL, LSM5, ZPR1, PCBP1, MCM6, SART3, PSMC6, DHX15, HNRNPK, NOP56, PSMC4, SAMM50, PSMA5, TRAPPC1, RSL1D1, PRIM1,
DCTN4, SPC24, IGBP1, TXNL4B, AFG2A, DIAPH3, CHAF1B, TRAPPC8, SARS2, NUCLEOLIN, MED27, POLR1B, POLR2E, CCNH, RPL18, POLR2D, PSMD3, H2BC3, KARS1, FCF1, ELOB, POP4, NCBP1, RTCB, SRSF11,
EIF3G, HJURP, ATR, C19orf53, U2AF2, ELP1, PCF11, USP5, NRF1, TOMM22, RPL35, RPS13, NEDD1, EIF3J, EXOSC6, ARL2, NELFCD, DHX8, UFD1, RHEB, CDK9, ALG11, RFC2, ZBTB35, SKP1,
PPIL2, NOL11, SAE1, NPAT, NCAPH2, DDX47, AAMP, DUT, TOP1, KRTAP5-6, BUD23, SEC61G, CEBPZ, EIF3D, UBE2M, COPE, H2AC14, NPLOC4, PRPF38B, CENPW, RPL14, UTP4, GNL3, PLGLB2, PRMT5,
DDOST, TAF13, NOL9, HCFC1, TARS1, DDX21, WDR12, PSMB1, EXOSC2, SUPT16H, EIF2B2, NOL8, MED22, KRR1, RNGTT, ATL2, PSMB4, EIF2B4, GTF3C5, PDCD7, NKAP, CTCF, SCAP, EXOSC3, ANAPC2,
RPL28, RPS27A, FZR1, TFIP11, BRF2, EFTUD2, DBF4, USPL1, SRSF7, SSU72, RBBP6, FNTB, GRWD1, MTREX, INTS11, ACTR2, SAP30BP, TOPBP1, PWP2, THOC3, PLRG1, EIF2B3, PRPF40A, TPT1, VIRMA,
POTEM, ARMC7, SKIC8, POLD3, EIF3CL, CIAO1, HSCB, RAE1, ERVW-1, NUP62, GEMIN4, BRF1, GTF2E1, MCRS1, SIN3A, XRCC5, TAF1, DDX20, ALG14, PRPF4, SPRTN, NAA38, LSM4, TOP3A, TRAPPC3,
GNL3L, RFC4, YAP1, EFL1, PPIL4, NOL6, RNF20, RFC3, ELP6, MOCS3, RPAP1, CAPZB, POLR3H, LCE1E, INTS4, USP17L5, CDC5L, ATP6V1C1, RPS16, TUT1, SMC4, ABT1, PSMD6, PSMB5, TAF1B,
LUC7L3, MTBP, KANSL2, CSTF3, NUP93, EXOSC9, FBL, TARDBP, KRT81, MED31, FIP1L1, CLP1, YKT6, THOC5, UPF1, IMP4, LARS1, DONSON, ANAPC4, UBE2N, DYNC1I2, NCAPD2, SRPRA, COPS4, WDR82,
POLR1C, CDC37, MED28, COPA, UTP18, RPL27, SNAPC4, SNRNP25, NOC4L, RPS9, RAD1, PNO1, PPP2R1A, RBBP5, KIF20A, ISCA1, GTF3C2, DYNC1H1, INTS2, SDE2, POLR2I, TRMT5, ASPM, LAMTOR3, FARSA,
PSMC2, POP7, ELP3, H3C13, TXNL4A, RUVBL1, RNMT, RBM22, RABGGTB, PSMD14, PSMB7, PPP1CB, NUDT21, HARS1, DDX10, CENPN, CDC123, URI1, PSMG3, TIMELESS, METAP1, RPF1, PLK4, CCT2, AATF,
MVK, DNAJA3, BYSL, SPOUT1, SMC5, BPTF, MYH9, NCAPD3, CCT7, ATP5F1A, MYBBP1A, ATP6V1E1, SF3A2, UTP20, TUBGCP3, HMGCR, COX17, SNAPC3, MMS19, CRCP, SNAPC2, PPP1R7, NIPBL, PAM16, DPH3,
ATXN10, SEM1, DHX16, ELP5, PSMD4, RRP9, KPNB1, SNRNP27, STX18, SKA1, RIOK1, YBX1, EIF2S1, PSMD2, LTV1, NUBP2, DNMT1, NAA20, ZNHIT2, ATP6AP2, SON, CDC6, RBM19, BNIP1, GPKOW,
RPL35A, THG1L, CENPI, SYMPK, OGDH, RPS24, MPHOSPH10, METAP2, CCNL1, EEF1B2, BCCIP, SPDL1, RAD51C, PSMA4, UTP14A, TBCD, HTATSF1, RPP30, KIF4A, MZT1, GTF2B, EIF1AD, WARS1, NOL10, WDR36,
HAUS2, CHERP, PGGT1B, DDX52, RBBP8, ZBTB11, NELFB, CLNS1A, CHD4, NOP10, MRPS21, CMPK1, WDR25, UBA2, DGCR8, TOMM40, RPE, SPCS2, FNTA, PPAN-P2RY11, TPI1, POLD2, MTOR, PRKRA, AIFM1,
POLR3F, SMC6, GTF3C1, TBCA, OIP5, TXN, EXOSC8, MED30, TRRAP, SEH1L, NOC2L, POLR1A, PREB, BOP1, DSN1, DDX51, MRPS12, YAE1, WDR70, RPP21, COPS2, MCM3AP, SDHC, RBM17, ATP6V1G1,
TELO2, KRTAP5-10, HAUS5, CHAF1A, POLE, CCT6A, CLASRP, PSMB6, H2BC9, ATP6V1D, MAD2L2, MAX, CENPE, URM1, DEFB107B, FEN1, PMPCB, UTP23, ELP2, NUP50, UTP25, SRPRB, H2BC4, KRT86, ISG20L2,
EIF1, NOL12, TTI2, PSMD13, CPSF1, SSB, NMD3, EIF3E, DR1, SNF8, EFR3A, TRIM37, DOHH, UPF2, SLU7, FDX2, LSG1, SUPV3L1, TERF1, RRAGA, DDX24, IFITM3, TRAPPC11, PMF1-BGLAP, BRD4,
EIF4A1, SLC7A6OS, RBMXL1, SBNO1, BUD31, AIRIM, CDC73, ORC4, TPR, DNAJC11, GFER, GLRX5, TMEM41B, DPY30, OSGEP, AKIRIN2, TSG101, NARS2, CCDC59, SNRPB, NOPCHAP1, GPS1, DDX59, TIMM44, GTF2F2,
SFPQ, PABPN1, ATP1A1, HAUS6, NUP155, HNRNPU, CWC22, DROSHA, RRP1, NAA30, MRPL57, MEPCE, C2orf76, SYS1, ESS2, RHOQ, URB1, METTL14, RBM25, MBTPS2, NSL1, TAF1A, SGO1, POLR1E, MCM7,
GTF3C4, SDAD1, RPL22, THOC7, UBE2C, HSPD1, ATP5MG, SSRP1, SNAPC5, CDC20, RMP64, SF3B2, PDCD11, POLR2H, TTI1, NSA2, URB2, NHLRC2, TSR1, MED18, SRP9, SRP72, PSMD1, SLC35B1, EXOSC5,
CENPC, ILF3, MRPS18A, PPA1, EXOSC4, TMEM258, RNF113A, PSMD7, ORC5, SNRNP70, CENPL, TTC4, PGAM4, CCT4, CTPS1, HAUS7, NRBP1, GEMIN7, NLE1, ACTR1A, ELAC2, RPTOR, NCAPH, RNPC3, MASTL,
DHX30, MCM4, KNL1, LCE1F, RRM2, NDUFS1, PRAMEF5, PNMA6A, PCBP2, GMPS, SF3A1, CXXC1, PLK1, NDUFB9, RRP15, BCAS2, GRPEL1, CPSF6, USP10, AK6, SCFD1, PPP1R8, EMC3, GARS1, KIFC1,
ACTR3, CYB5B, KRTAP4-11, NOM1, CCT5, SRRT, KRTAP5-3, CFAP298, E2F3, PNPT1, TRAPPC2, ACTB, DHFR2, POLR3C, ELP4, HDAC3, ABCF1, TCOF1, UQCRFS1, ANAPC5, TMA16, POLR3K, SAP18, POLR1H, PFDN2,
EXOSC7, MRPL34, NHP2, PISD, TPX2, TNPO3, TAF12, KRTAP5-11, GNL2, TEX10, DNAAF10, PRPF3, LSM11, U2SURP, PMPCA, MARS2, PRDM10, ATP6V1H, PPP1R2, NDOR1, ARFRP1, FAM32A, MCPH1, ACSL3, MED9,
RPS10, SMC2, PWP1, DIS3, MRPL27, MPHOSPH6, DDX27, SMG6, DAP3, ATP6V1F, POTEJ, WDR46, SENP6, RARS1, ETF1, XRCC3, MFN2, CSNK2B, ANKLE2, AP2S1, ZNF830, NUDC, SNRNP35, NGDN, VCY,
LSM10, GEMIN2, LSM6, PPP1R11, DDX3X, MTG2, WNK1, ELOC, DNAJC17, PPIE, TRPM7, NUP133, RPS2, DCTN3, NUP214, IARS2, ZNG1A, KANSL3, TAF10, UBA1, ECT2, THAP1, NDUFB7, WDR55, MRPS14,
SMARCA5, TSEN2, SLC25A3, TRAPPC5, SRFBP1, ERCC2, COQ4, DDX41, TBL3, DIMT1, RMI1, TIMM13, PYROXD1, SUGT1, RPL7L1, PYURF, BMS1, RRAGC, MED17, POLR3E, PDRG1, CDC42, DMAP1, VDAC1, GTF3A,
AFG3L2, HAUS8, CACTIN, AHCTF1, SKA2, CDK11A, LCMT1, NAA10, MMS22L, DDX55, MT1E, LCE1A, ILF2, UBB, CCDC86, ARPC4, DHX33, USP1, MBTPS1, LAMTOR2, NDUFA13, CFAP20, NPM1, DNLZ, POLR1G,
COXFA4, RFT1, TUBGCP2, WDR5, MCM3, GPN3, WDR7, GGTLC2, LRRC37A3, NDUFA11, WDR3, DDX11, NDUFB3, GOLGA8R, NDUFC1, PFDN4, ORC3, DHX38, MRPS34, TP53RK, ELL, NOTCH2NLA, RMP24, PSMC1, MED21,
INTS7, ATP5F1B, ARCN1, RPP14, SNAPC1, ZBTB17, CEP192, GEMIN6, UQCRC1, PTPA, POLA1, PRPF6, PNN, RBM39, BACC1, NUDT4, INTS3, VRK1, ORC1, TUFM, SLC7A1, CHD1, MAP2K1, RBM42, NOL7,
AGR3, GJC1, EBNA1BP2, GPATCH1, SREBF1, SUDS3, NDUFA3, PFDN1, CLMP, EIF5AL1, DDX39B, MRPS25, RABGGTA, LCE2C, ANAPC15, RRP36, DDX5, YJU2B, RNF103-CHMP3, TEAD1, SMG1, RAD9A, MED7, EMC7, YTHDC1,
EIF3M, GOLT1B, FSAF1, H2BC15, UBE2D3, SRF, EEF1G, CAB39, LCE2A, SSBP1, PARL, ECD, SRCAP, MED10, MICOS10, ENO1, VBP1, SKA3, GINS3, SDHD, EAPP, HAUS3, UFM1, UFC1, KRTAP5-1,
TIPIN, PABPC1, PHF12, SSX4, USP37, PGD, ZNF407, EIF2S3, POLR2M, TAF8, KRTAP9-4, TAF7, NAA25, WDR74, DDX6, UQCRC2, COX6B1, TANGO6, ASH2L, HNRNPH1, INTS8, CYCS, NEK1, EMC4, NDUFV1,
WBP11, EIF2S2, ARID2, TUBGCP5, H2AC16, NOP14, CCAR1, PELO, PFDN5, UBA5, SLC16A1, CPSF4, GTF3C3, CNOT7, RBMX2, RNPS1, POLE2, ACSL4, VPS18, EIF5, INTS6, GTF2F1, UBE2L3, TMED10, KIF14,
KRTAP4-2, ZNHIT3, MED26, YY1, PRPF18, ANGPTL5, MRPL36, NDUFB4, XRCC2, RABL2A, MRPL38, TUBGCP6, TARS2, RPUSD4, NUFIP1, GBF1, GEMIN5, ZCCHC9, CCNB1, LIN9, PPAT, PELP1, UBE2V1, ARL4A, IPO13,
PSMG2, UTP11, ZNG1C, ALG13, TPRKB, TIMM22, PDPK1, TAF1D, NXT1, COG1, TSEN34, MRPL28, SUGP1, AURKA, SLC30A9, DCTN2, EIF3H, MRPS31, GPHRA, POLA2, NSMCE4A, SMG5, 729574, ACIN1, RBM8A,
RFPL2, ACTG1, COG3, SCYL1, SMC1A, FXN, SYF2, ATAD5, TFDP1, TOMM20, RPN2, SCG5, ANLN, NDUFA9, RPAP3, BANP, PHAX, WDR73, LAGE3, POMP, MRPL43, GTF2H1, BRAF, TRIM61, ARHGAP29,
ARFIP1, NUP54, SRP14, DPAGT1, WDR24, MAP1LC3B, TYMS, GLMN, BUD13, NDUFS2, ATP6V0B, ZNF335, CDK2, SUPT5H, KANSL1, TUBB2B, MRPL45, FRG2C, TMEM242, SMARCB1, POLR1D, RTEL1, DNAJC8, GABPB1, FOSL1,
NBAS, GAK, EIF5B, H2AC17, RAMAC, TBCE, FAM133B, SLBP, MRPL44, ACLY, STIL, ZNF236, PRPF31, RPL39L, LCE2D, SRSF6, JUN, ZWINT, NUP107, XRN1, LRRC39, CWC25, ZRANB2, MFAP1, PSMD8,
HEATR3, C12orf75, PTTG1, WTAP, IPO7, NUP88, COX4I1, GEMIN8, CIT, YWHAE, LIN52, PPP1CC, GGTLC1, ZNF207, IMMT, FCGR1BP, PDE12, RAD21, KRTAP5-8, FANCL, DCP2, PPP1R10, MRPL46, UQCR10, MED12,
MRPL37, MRPS5, CHMP6, TBC1D20, CLSPN, KDM8, BUB1B, ANAPC11, LTO1, SETD1A, SHQ1, DDX46, NDUFA1, NPL, NDUFAF3, TSEN54, VPS52, UBE2S, EIF4G1, NOP9, DHPS, SRRM1, BCS1L, MRPL16, MCM10,
ORM1, SOD2, DHX9, NDUFS5, CSTF1, NDC80, SLC9B1, CRIPTO, PC, VHL, FLII, PABIR1, TIMM29, CCDC179, EIF3C, BTF3, ING3, NELFA, GTF2IRD2B, H2BC6, ZNF492, MRPL11, MRPL39, PPP6C, ATP5PO,
COG7, OPA1, MRPL41, RNF40, CDC26, ZCRB1, TINF2, MRPL51, ZRSR2, MRPS17, H3C14, ALYREF, GPI, ADAT3, RPS19BP1, ASCC3, VPS16, MMGT1, DDX23, CTNNBL1, PLA2G4B, ARRB1, NXF2, TGS1, ICE1,
MT1F, TIMCC, PCM1, MRPL35, HLA-B, CRCT1, AVPR1A, MRPS28, LMO7DN, ACACA, MTERF3, AK2, HNRNPC, NDUFS7, UBE2NL, PINX1, GTF2A1, HIKESHI, ISCA2, WNT1, TSEN15, ATRIP, H2AC12, ZNF143, DNM1L,
COX7B, TFAM, RPAP2, CDCA8, CUL3, DHX36, TAF2, MED1, PA2G4, AHCY, TEX46, NRDC, ADAT2, EMC1, GOLGA6A, KRTAP21-1, TFRC, NOC3L, PDSS1, RPS25, SLC38A2, ZMYND8, DYNC2LI1, KRTAP19-6, NSMCE2,
EWSR1, HOXA6, HYOU1, ACVR2A, TRIM49D1, NUP43, TSC22D2, CHMP3, FARS2, IDI1, SLC39A7, EXOC3, ADH5, PPRC1, PPP2R2A, PRCC, NELFE, EGLN1, PAICS, MED23, BCAP31, NAALAD2, OTUD5, CFAP410, HOXD11,
MRPS6, GOT2, MAPK1, NDUFA10, NUP205, FNBP4, RAB18, KRTAP4-8, RWDD4, HNRNPM, MIS12, ZNF622, COX8A, BAMBI, CDC40, CFAP97, MCMBP, MTPAP, GNGT1, FAAP24, CIAPIN1, ETFRF1, POTEG, NOLC1, ZC3H13,
ZNF593, CDAN1, NAP1L1, ARGLU1, LEO1, DNM2, CDCA3, MORF4L1, EFHD2, PSG5, YIPF3, COX15, PRB1, ACTL6A, TRAPPC13, TBCC, DRD5, RBM48, ANXA2, MBTD1, OXA1L, GRSF1, CTR9, NFYC, C1D,
PRKAR1A, BUB1, ATP5MF, SMIM3, RBMS2, NACA, NAE1, NUP98, DENR, MRPS27, SLX4, PRAC1, MED29, PSMG1, MRPS9, ZNF320, XAGE3, RSPH9, BRAT1, UTP3, BORA, RNF4, GLIPR1L2, CRKL, POLR3D,
CTAG1B, MAML2, THAP5, BRD8, MYL12A, ATP6AP1, PLEKHF2, MED8, AARS2, TAX1BP3, MRPS22, TUBG2, COX6A1, PAPOLA, IPO9, USP7, FCGBP, PARS2, BCLAF1, PTPMT1, CILP, SIGLEC11, RCOR1, CCDC12, INO80,
PRR13, H2BC8, POC5, INTS10, HPCAL1, YEATS2, VPS37A, DHCR7, USP14, INTS13, CARM1, PPIA, MAGEA2B, KAT5, HCCS, NDUFA6, H2AJ, TRMT10C, CCDC74B, SNRNP40, NAA35, CAD, ZNF148, BRI3BP, EGR2,
CCDC107, LIG1, NAF1, SNRPC, TTK, RTRAF, LEMD2, KCNH5, UBA3, TAF6, RGPD1, SRSF10, RAD50, GAR1, LLPH, SSX5, PSMF1, KRTAP4-7, EEF1AKMT2, NDUFB8, CEP170B, RANBP1, CMC2, EIF4H, NASP,
MLX, QKI, NR2C2AP, SNX13, TMEM11, ESF1, ARHGEF35, PTMS, XPO1, PHIP, PLEKHA8, SUCLA2, FAM216A, ERCC6L, KRT4, LENG8, DEFB129, PGAM1, ZNF574, BRD2, VPS53, LCE2B, PPP6R3, KDSR, PPP1R15B,
TMEM230, ANTKMT, RPL10, MAP3K7, GPR61, KLF12, POT1, COQ2, F8A3, TMEM183A, NDC1, PNISR, NME2, KIAA0825, SLC4A7, SCGB1C1, CELSR2, PML, ACAD8, KLC2, KCTD9, ISY1, BDP1, CEP290, THOC1,
CASTOR3P, SNAPIN, UVRAG, MAGEB5, YARS2, CNOT2, MAT1A, NPEPPS, NFS1, ARID4B, IGLON5, OSBP, MAGEB6, PHC1, SMURF2, CALM2, ELK1, QRSL1, ATF7IP, ATP5F1D, ZNF382, H3-3B, MTAP, NDUFAF4, MRPL19,
SPDYE1, PCYOX1L, MTHFD1, ATL3, UBA6, SLC39A10, TUBB4B, MREG, CENATAC, MRPL18, KMT2D, MRPS35, LAMTOR1, C19orf25, BRD7, PIK3CB, MRPS23, FLNC, FAM168A, USP9X, MAPK6, FKBP1A, PCDHGA6, DCUN1D5, INTS14,
BRI3, ANKRD65, CD8B, TAS2R46, PRAMEF1, E4F1, INTS1, TMEM41A, TMX2, SLC29A2, AASDHPPT, CLTRN, RIC1, WDTC1, TRA2B, NDUFAB1, KRTAP25-1, PGK1, DICER1, GTF2H3, DYNLL1, PAXBP1, MRPL40, UBR5, LARP1,
SMIM17, MVD, CEACAM6, KCTD6, GARIN1A, CHKA, MSTO1, METTL17, PPCS, GTF2H2, MITD1, CMC1, CMTR2, MALL, ADCY8, TMEM129, NDUFA8, TSLIG3B, LIMS1, NEK2, PUM3, PRAMEF11, COX5B, MED19, NIT2,
HSPA5, ADAR, PPT2, NOB1, AKR1B15, RAP1B, EDC4, EEF2KMT, STN1, HNRNPD, CHD8, RHOF, KIF21A, H3-4, COIL, GPR171, OLA1, TUBG1, SCO2, EIF1AY, FUNDC2, IGFL3, PAQR3, RNF168, SURF6,
NKAPD1, SYNCRIP, RMND1, MAU2, FICD, MCTS1, PPP1R14B, LIPT1, MRPS24, PEA15, MT1B, USP8, VEZT, KATNB1, LAMTOR4, PPIAL4G, PAG1, DUSP12, BTC, DHX35, DEXI, ZNF577, SLC31A1, VPS13D, CDT1,
ACOT2, H2BC13, CAMSAP2, COA3, SMC3, UQCRQ, BOLA3, TFB2M, COG4, ODR4, DDX1, MRPL10, ISY1-RAB43, GOLGA8M, WAPL, DCTN1, CCP110, GLT8D1, MAGEA2, CTDNEP1, EXOC1, GTF2H2C, TTF2, ZNF486, RTN4IP1,
NUDCD3, FOXM1, RLIM, NCK1, TAF5, CEP97, RANBP2, NMU, MLLT3, ZC3H4, MRPS26, CCDC144A, SPCS1, RAB40A, NF1, AMPD1, CMTR1, H2BC11, DDA1, DMRTC1, GFM1, POMZP3, VPS72, SUMO2, EXOSC10,
VPS26A, RASA4, MTERF4, SMARCD1

Cells: ES-2 (Ovarian Cancer Cell Line)
Setup: Timecourse, 14 Days
Phenotype: cell proliferation
